# CRCGN008_HEPG2_24H:L08

Organism: Homo sapiens
Source: Harmonizome dataset Carcinogenome Chemical Perturbation Carcinogenicity Signatures
Set type: small molecule perturbation
Association: gene-small molecule perturbation associations by differential expression of gene following small molecule perturbation
Measurement: gene expression by L1000 assay

acetamide 20.8 um perturbation at 24 h in HEPG2 (Carcinogenome)

Increased expression (64):
PPARG, ABCC5, SNAP25, CYCS, PLSCR1, MYBL2, NR1H2, MINDY1, FOS, MSRA, DYNLT3, E2F2, ANO1, CCDC92, SLC27A3, EGF, LOC122526780, RRAGA, MICALL1, TBXA2R, EVL, GPATCH8, CHEK2, RRS1, CRTC3,
CKAP5, CCNF, FXYD1, NCAPH, SLC17A7, BPHL, NKX2-5, STXBP2, PRODH2, NSDHL, FABP3, CREG1, KIAA0513, EXO1, FBRS, MAOA, PVALB, GNG5, CENPA, MMP2, TPPP3, COX17, COX6A2, NDUFA1, MAP7,
TSTD1, MMP1, TDP1, SKA1, RHBG, TXNL4B, SPAG5, LMTK1, NUDT18, VSNL1, RUNDC3A, AXIN1, ARRB2, CCNL1

Decreased expression (99):
- ZNF586 (zinc finger protein 586)
- DNAJA3 (DnaJ heat shock protein family (Hsp40) member A3)
- IARS2 (isoleucyl-tRNA synthetase 2, mitochondrial)
- DSG2 (desmoglein 2)
- MRPS2 (mitochondrial ribosomal protein S2)
- CD320 (CD320 molecule)
- PCNA (proliferating cell nuclear antigen)
- CDC20 (cell division cycle 20)
- SLC35A1 (solute carrier family 35 member A1)
- PSMD2 (proteasome 26S subunit ubiquitin receptor, non-ATPase 2)
- NVL (nuclear VCP like)
- PCCB (propionyl-CoA carboxylase subunit beta)
- PRPF4 (pre-mRNA splicing tri-snRNP complex factor PRPF4)
- HMGCS1 (3-hydroxy-3-methylglutaryl-CoA synthase 1)
- RRP12 (ribosomal RNA processing 12 homolog)
- TM9SF2 (transmembrane 9 superfamily member 2)
- ZNF304 (zinc finger protein 304)
- BARD1 (BRCA1 associated RING domain 1)
- ZNF606 (zinc finger protein 606)
- BCL7B (BAF chromatin remodeling complex subunit BCL7B)
- KCNS3 (potassium voltage-gated channel modifier subfamily S member 3)
- ERBB2 (erb-b2 receptor tyrosine kinase 2)
- PTGS2 (prostaglandin-endoperoxide synthase 2)
- UFSP2 (UFM1 specific peptidase 2)
- ITGB1BP1 (integrin subunit beta 1 binding protein 1)
- ZNF134 (zinc finger protein 134)
- PSMD13 (proteasome 26S subunit, non-ATPase 13)
- SNX11 (sorting nexin 11)
- DRD1 (dopamine receptor D1)
- DDX3Y (DEAD-box helicase 3 Y-linked)
- TM9SF3 (transmembrane 9 superfamily member 3)
- WASHC4 (WASH complex subunit 4)
- ZNF544 (zinc finger protein 544)
- RXRA (retinoid X receptor alpha)
- ZNF345 (zinc finger protein 345)
- ZNF253 (zinc finger protein 253)
- ZNF329 (zinc finger protein 329)
- NOX4 (NADPH oxidase 4)
- ZNF135 (zinc finger protein 135)
- DCAF13 (DDB1 and CUL4 associated factor 13)
- ZNF415 (zinc finger protein 415)
- TGDS (TDP-glucose 4,6-dehydratase)
- DGKB (diacylglycerol kinase beta)
- VNN2 (vanin 2)
- ATP7A (ATPase copper transporting alpha)
- ZNF701 (zinc finger protein 701)
- ZNF208 (zinc finger protein 208)
- ZNF132 (zinc finger protein 132)
- ANAPC2 (anaphase promoting complex subunit 2)
- ERV3-1-ZNF117 (ERV3-1-ZNF117 readthrough)
- SCAI (suppressor of cancer cell invasion)
- ZNF257 (zinc finger protein 257)
- GPR39 (G protein-coupled receptor 39)
- CNOT7 (CCR4-NOT transcription complex subunit 7)
- HLA-C (major histocompatibility complex, class I, C)
- ZNF551 (zinc finger protein 551)
- MCM3 (minichromosome maintenance complex component 3)
- XAB2 (XPA binding protein 2)
- POMT1 (protein O-mannosyltransferase 1)
- ZNF85 (zinc finger protein 85)
- SECISBP2 (SECIS binding protein 2)
- ZNF613 (zinc finger protein 613)
- PMVK (phosphomevalonate kinase)
- BEAN1 (brain expressed associated with NEDD4 1)
- ZNF587B (zinc finger protein 587B)
- CCDC186 (coiled-coil domain containing 186)
- ZNF419 (zinc finger protein 419)
- UCMA (upper zone of growth plate and cartilage matrix associated)
- ZNF813 (zinc finger protein 813)
- ZNF665 (zinc finger protein 665)
- ZNF667 (zinc finger protein 667)
- ZNF43 (zinc finger protein 43)
- RAB14 (RAB14, member RAS oncogene family)
- PDGFC (platelet derived growth factor C)
- MCM6 (minichromosome maintenance complex component 6)
- BMP8B (bone morphogenetic protein 8b)
- ZNF91 (zinc finger protein 91)
- ZNF223 (zinc finger protein 223)
- PRR14L (proline rich 14 like)
- TXNDC9 (thioredoxin domain containing 9)
- ZNF350 (zinc finger protein 350)
- LRIG2 (leucine rich repeats and immunoglobulin like domains 2)
- ZNF749 (zinc finger protein 749)
- SUSD5 (sushi domain containing 5)
- WBP1L (WW domain binding protein 1 like)
- NEDD4 (NEDD4 E3 ubiquitin protein ligase)
- PAK1IP1 (PAK1 interacting protein 1)
- ANKRD27 (ankyrin repeat domain 27)
- MRTFB (myocardin related transcription factor B)
- RBM15B (RNA binding motif protein 15B)
- TSPY2 (testis specific protein Y-linked 2)
- RBM34 (RNA binding motif protein 34)
- PTK7 (protein tyrosine kinase 7 (inactive))
- TMPRSS3 (transmembrane serine protease 3)
- SLC25A20 (solute carrier family 25 member 20)
- ZNF154 (zinc finger protein 154)
- ATIC (5-aminoimidazole-4-carboxamide ribonucleotide formyltransferase/IMP cyclohydrolase)
- H1-1 (H1.1 linker histone, cluster member)
- GPAA1 (glycosylphosphatidylinositol anchor attachment 1)
